# CPC006 LOVO 6H-elesclomol-10.0

Organism: Homo sapiens
Source: Enrichr library LINCS L1000 Chem Pert
Set type: genes differentially expressed after treatment with a drug or compound
Resource: https://clue.io/

Up-regulated or higher (143):
- DR1 (down-regulator of transcription 1)
- CGREF1 (cell growth regulator with EF-hand domain 1)
- ALDH3A1 (aldehyde dehydrogenase 3 family member A1)
- ASRGL1 (asparaginase and isoaspartyl peptidase 1)
- CRAT (carnitine O-acetyltransferase)
- ANKRD12 (ankyrin repeat domain 12)
- BMP15 (bone morphogenetic protein 15)
- CRKL (CRK like proto-oncogene, adaptor protein)
- CCND3 (cyclin D3)
- REEP4 (receptor accessory protein 4)
- ENSA (endosulfine alpha)
- ATXN2L (ataxin 2 like)
- AP1M2 (adaptor related protein complex 1 subunit mu 2)
- B9D2 (B9 domain containing 2)
- CEP68 (centrosomal protein 68)
- CORO1A (coronin 1A)
- PHGDH (phosphoglycerate dehydrogenase)
- POLD4 (DNA polymerase delta 4, accessory subunit)
- CLN3 (CLN3 lysosomal/endosomal transmembrane protein, battenin)
- CD84 (CD84 molecule)
- HCG4B (HLA complex group 4B)
- NPAS1 (neuronal PAS domain protein 1)
- REEP5 (receptor accessory protein 5)
- PKLR (pyruvate kinase L/R)
- UBQLN2 (ubiquilin 2)
- STX1A (syntaxin 1A)
- C6orf62 (chromosome 6 open reading frame 62)
- PTK2B (protein tyrosine kinase 2 beta)
- ATAD2 (ATPase family AAA domain containing 2)
- SOX11 (SRY-box transcription factor 11)
- RFC2 (replication factor C subunit 2)
- ALDOB (aldolase, fructose-bisphosphate B)
- AAK1 (AP2 associated kinase 1)
- CREB3L1 (cAMP responsive element binding protein 3 like 1)
- CLN8 (CLN8 transmembrane ER and ERGIC protein)
- AKAP9 (A-kinase anchoring protein 9)
- CNIH3 (cornichon family AMPA receptor auxiliary protein 3)
- HSD17B11 (hydroxysteroid 17-beta dehydrogenase 11)
- CENPS (centromere protein S)
- HEY1 (hes related family bHLH transcription factor with YRPW motif 1)
- CCHCR1 (coiled-coil alpha-helical rod protein 1)
- CAPZA2 (capping actin protein of muscle Z-line subunit alpha 2)
- ERGIC3 (ERGIC and golgi 3)
- CHMP1B (charged multivesicular body protein 1B)
- CTBP2 (C-terminal binding protein 2)
- PLS1 (plastin 1)
- DTNA (dystrobrevin alpha)
- CARMIL1 (capping protein regulator and myosin 1 linker 1)
- ADH5 (alcohol dehydrogenase 5 (class III), chi polypeptide)
- COL1A1 (collagen type I alpha 1 chain)
- HEBP1 (heme binding protein 1)
- NUSAP1 (nucleolar and spindle associated protein 1)
- BAP1 (BRCA1 associated deubiquitinase 1)
- CHRNA9 (cholinergic receptor nicotinic alpha 9 subunit)
- EHD4 (EH domain containing 4)
- HAVCR1 (hepatitis A virus cellular receptor 1)
- LSM14A (LSM14A mRNA processing body assembly factor)
- CNTNAP2 (contactin associated protein 2)
- NREP (neuronal regeneration related protein)
- PLEKHJ1 (pleckstrin homology domain containing J1)
- HLF (HLF transcription factor, PAR bZIP family member)
- AFF1 (ALF transcription elongation factor 1)
- IGHM (immunoglobulin heavy constant mu)
- DNTTIP2 (deoxynucleotidyltransferase terminal interacting protein 2)
- EIF4B (eukaryotic translation initiation factor 4B)
- WASHC4 (WASH complex subunit 4)
- APBA1 (amyloid beta precursor protein binding family A member 1)
- CNPY2 (canopy FGF signaling regulator 2)
- CCDC144A (coiled-coil domain containing 144A)
- P4HA2 (prolyl 4-hydroxylase subunit alpha 2)
- DERA (deoxyribose-phosphate aldolase)
- IL13RA1 (interleukin 13 receptor subunit alpha 1)
- PHKB (phosphorylase kinase regulatory subunit beta)
- HDC (histidine decarboxylase)
- MARS1 (methionyl-tRNA synthetase 1)
- HLTF (helicase like transcription factor)
- MELK (maternal embryonic leucine zipper kinase)
- AVEN (apoptosis and caspase activation inhibitor)
- INTS3 (integrator complex subunit 3)
- VWA7 (von Willebrand factor A domain containing 7)
- SLC14A2 (solute carrier family 14 member 2)
- NR0B2 (nuclear receptor subfamily 0 group B member 2)
- ABCA5 (ATP binding cassette subfamily A member 5)
- JPT2 (Jupiter microtubule associated homolog 2)
- ERLIN1 (ER lipid raft associated 1)
- SMC1A (structural maintenance of chromosomes 1A)
- CLU (clusterin)
- SH3BP5 (SH3 domain binding protein 5)
- CEP97 (centrosomal protein 97)
- NPRL3 (NPR3 like, GATOR1 complex subunit)
- TSPAN6 (tetraspanin 6)
- FBL (fibrillarin rRNA 2'-O-methyltransferase)
- CD44 (CD44 molecule (IN blood group))
- CCND2 (cyclin D2)
- YJU2 (YJU2 splicing factor homolog)
- PLEKHH3 (pleckstrin homology, MyTH4 and FERM domain containing H3)
- ITGB5 (integrin subunit beta 5)
- FBXO9 (F-box protein 9)
- ATG9A (autophagy related 9A)
- ZZEF1 (zinc finger ZZ-type and EF-hand domain containing 1)
- ZNF586 (zinc finger protein 586)
- HSP90B1 (heat shock protein 90 beta family member 1)
- HOMER2 (homer scaffold protein 2)
- EDEM3 (ER degradation enhancing alpha-mannosidase like protein 3)
- P2RY13 (purinergic receptor P2Y13)
- ODR4 (odr-4 GPCR localization factor homolog)
- EP300 (EP300 lysine acetyltransferase)
- CASKIN2 (CASK interacting protein 2)
- CDHR1 (cadherin related family member 1)
- CACNA1I (calcium voltage-gated channel subunit alpha1 I)
- IL17RC (interleukin 17 receptor C)
- XPNPEP2 (X-prolyl aminopeptidase 2)
- NPEPL1 (aminopeptidase like 1)
- MRPL24 (mitochondrial ribosomal protein L24)
- CLDN7 (claudin 7)
- FAM149B1 (family with sequence similarity 149 member B1)
- ARHGEF3 (Rho guanine nucleotide exchange factor 3)
- APEH (acylaminoacyl-peptide hydrolase)
- CTTN (cortactin)
- CXCL10 (C-X-C motif chemokine ligand 10)
- EI24 (EI24 autophagy associated transmembrane protein)
- PPARG (peroxisome proliferator activated receptor gamma)
- LILRB3 (leukocyte immunoglobulin like receptor B3)
- HSPH1 (heat shock protein family H (Hsp110) member 1)
- C11ORF48
- ACTG1 (actin gamma 1)
- COPZ2 (coat protein complex I subunit zeta 2)
- DKK3 (dickkopf Wnt signaling pathway inhibitor 3)
- MIA2 (MIA SH3 domain ER export factor 2)
- DICER1 (dicer 1, ribonuclease III)
- LYRM1 (LYR motif containing 1)
- CD81 (CD81 molecule)
- AMZ2 (archaelysin family metallopeptidase 2)
- CTF1 (cardiotrophin 1)
- ACAA2 (acetyl-CoA acyltransferase 2)
- AGRN (agrin)
- B3GALT1 (beta-1,3-galactosyltransferase 1)
- DNAI2 (dynein axonemal intermediate chain 2)
- MOG (myelin oligodendrocyte glycoprotein)
- SYNGR3 (synaptogyrin 3)
- ZZZ3 (zinc finger ZZ-type containing 3)
- TCERG1 (transcription elongation regulator 1)
- IFNA2 (interferon alpha 2)

Down-regulated or lower (95):
- ABHD5 (abhydrolase domain containing 5, lysophosphatidic acid acyltransferase)
- ADM (adrenomedullin)
- AHR (aryl hydrocarbon receptor)
- AKR1C1 (aldo-keto reductase family 1 member C1)
- AMOT (angiomotin)
- ANAPC5 (anaphase promoting complex subunit 5)
- AP1S1 (adaptor related protein complex 1 subunit sigma 1)
- APOC4 (apolipoprotein C4)
- ARIH1 (ariadne RBR E3 ubiquitin protein ligase 1)
- ASCL1 (achaete-scute family bHLH transcription factor 1)
- ASGR2 (asialoglycoprotein receptor 2)
- ATP6V1D (ATPase H+ transporting V1 subunit D)
- ATXN7L1 (ataxin 7 like 1)
- BCL7A (BAF chromatin remodeling complex subunit BCL7A)
- BLNK (B cell linker)
- BLOC1S1 (biogenesis of lysosomal organelles complex 1 subunit 1)
- BRCA2 (BRCA2 DNA repair associated)
- BTBD7 (BTB domain containing 7)
- CALY (calcyon neuron specific vesicular protein)
- CAPN9 (calpain 9)
- CD27 (CD27 molecule)
- CDC42BPA (CDC42 binding protein kinase alpha)
- CDK10 (cyclin dependent kinase 10)
- CDKN1A (cyclin dependent kinase inhibitor 1A)
- CEP57 (centrosomal protein 57)
- CLTB (clathrin light chain B)
- COPB2 (coat protein complex I subunit beta 2)
- CPNE6 (copine 6)
- CPOX (coproporphyrinogen oxidase)
- CPSF7 (cleavage and polyadenylation specific factor 7)
- CRB1 (crumbs cell polarity complex component 1)
- CREBBP (CREB binding lysine acetyltransferase)
- CTNND1 (catenin delta 1)
- CYP2E1 (cytochrome P450 family 2 subfamily E member 1)
- DCAF8 (DDB1 and CUL4 associated factor 8)
- DDX3X (DEAD-box helicase 3 X-linked)
- DOCK9 (dedicator of cytokinesis 9)
- DSN1 (DSN1 component of MIS12 kinetochore complex)
- DUSP7 (dual specificity phosphatase 7)
- EBP (EBP cholestenol delta-isomerase)
- ECEL1 (endothelin converting enzyme like 1)
- ECPAS (Ecm29 proteasome adaptor and scaffold)
- EFNA4 (ephrin A4)
- FGA (fibrinogen alpha chain)
- FKBP1A (FKBP prolyl isomerase 1A)
- FOXM1 (forkhead box M1)
- FZR1 (fizzy and cell division cycle 20 related 1)
- GABRA6 (gamma-aminobutyric acid type A receptor subunit alpha6)
- GINS1 (GINS complex subunit 1)
- GNAI3 (G protein subunit alpha i3)
- GNB1L (G protein subunit beta 1 like)
- HESX1 (HESX homeobox 1)
- HIF1A (hypoxia inducible factor 1 subunit alpha)
- IGFBP6 (insulin like growth factor binding protein 6)
- IREB2 (iron responsive element binding protein 2)
- KIAA0319L (KIAA0319 like)
- LBP (lipopolysaccharide binding protein)
- LDHC (lactate dehydrogenase C)
- LHCGR (luteinizing hormone/choriogonadotropin receptor)
- LHFPL6 (LHFPL tetraspan subfamily member 6)
- MAPKAPK2 (MAPK activated protein kinase 2)
- MMP2 (matrix metallopeptidase 2)
- MRPL19 (mitochondrial ribosomal protein L19)
- NRG1 (neuregulin 1)
- NRSN2 (neurensin 2)
- NRTN (neurturin)
- NT5C (5', 3'-nucleotidase, cytosolic)
- NTRK2 (neurotrophic receptor tyrosine kinase 2)
- NUBP2 (NUBP iron-sulfur cluster assembly factor 2, cytosolic)
- NUS1P3 (NUS1 pseudogene 3)
- OCM2 (oncomodulin 2)
- OCRL (OCRL inositol polyphosphate-5-phosphatase)
- PPP1CA (protein phosphatase 1 catalytic subunit alpha)
- PPP2R5D (protein phosphatase 2 regulatory subunit B'delta)
- PRMT8 (protein arginine methyltransferase 8)
- PTK2 (protein tyrosine kinase 2)
- RAB11FIP2 (RAB11 family interacting protein 2)
- RBM6 (RNA binding motif protein 6)
- RC3H2 (ring finger and CCCH-type domains 2)
- RECK (reversion inducing cysteine rich protein with kazal motifs)
- TALDO1 (transaldolase 1)
- TANC2 (tetratricopeptide repeat, ankyrin repeat and coiled-coil containing 2)
- TAX1BP1 (Tax1 binding protein 1)
- TBC1D31 (TBC1 domain family member 31)
- TJP1 (tight junction protein 1)
- TNFRSF4 (TNF receptor superfamily member 4)
- TRIB1 (tribbles pseudokinase 1)
- ZNF783 (zinc finger protein 783)
- ZNF79 (zinc finger protein 79)
- ZNHIT2 (zinc finger HIT-type containing 2)
- ZNHIT3 (zinc finger HIT-type containing 3)
- ZNHIT6 (zinc finger HIT-type containing 6)
- ZWILCH (zwilch kinetochore protein)
- ZXDB (zinc finger X-linked duplicated B)
- ZXDC (ZXD family zinc finger C)
